BRD-K54997624_BYL719_HT29_24_h_3.33_um
Homo sapiens, Harmonizome dataset LINCS L1000 CMAP Signatures of Differentially Expressed Genes for Small Molecules

Set type: small molecule perturbation
Association: gene-small molecule associations by differential expression of gene following small molecule perturbation
Measurement: gene expression by L1000 assay

Increased expression (116):
1060P11.3, ALCAM, ALDH2, ALDH5A1, AMIGO2, ANK3, ANKRD10, ANKRD36B, ANXA4, APOLD1, ARMCX1, ATP9A, BASP1, BCL6, BEX1, BGN, BTG1, C14orf132, CAMK2N1, CAPG, CCN2, CCNG2, CD44, CITED2, COMT,
CTSH, CYP1B1, CYP4B1, DAB2, DDX3Y, DIAPH2, DUSP6, DYNLT3, EDN1, EFNB2, EIF1AY, ENGASE, ERBB2, ERBB3, FOXO4, GAS1, GATA2, GNA15, GOLGA8A, GOLGA8B, GOLGA8H, GSN, H2AC25, HLA-DQA1, HNMT,
HSPA1A, HTATIP2, IDS, IDUA, IGBP1, IRS2, JAG1, KDM5D, LAMP2, LGALS8, LGR4, LMO2, LXN, LY75, LYZ, MAF, MAN2B1, MAP3K8, MBNL2, MET, MFAP5, MVP, MXI1, N4BP2L2, NDRG1,
OGT, ORAI3, PARP4, PBXIP1, PDK4, PIK3IP1, PKD1P1, PLCB4, PLSCR4, PPP3CA, PROM1, PRUNE2, PSMB8, PTCH1, PTPRK, QARS, RAP1GAP, RASSF2, RPS4Y1, RSRP1, S100A11, SERPINB1, SGK1, SH3BGRL, SH3YL1,
SLC12A2, SLC1A1, SLC35E2B, SOX4, SPATA20, TNFSF10, TNS1, TNS3, TPP1, TRAPPC6A, TTC3, TXNIP, USP34, VPS13C, YPEL5, ZEB2

Decreased expression (54):
YKT6, COL4A6, DDX39A, GAL, TFAP2A, MAL, COL4A5, MYBL2, FOSL1, CXCL14, SMAD1, S100A2, CHEK2, SUB1, SIVA1, TMPO, PLK1, PRKAR2B, GINS2, SRM, CHST2, PIR, CKS1B, CENPN, PRC1,
GPR37, HPRT1, UBE2C, PBK, TNFRSF21, TSPAN4, DLGAP5, SPP1, CDK1, CDKN3, UBE2S, ID1, NME1, CDC42, TRIP13, AURKA, RFC3, TUBB2A, PEG10, PPIF, CD36, IGF2BP3, CCNA2, PMP22, CDC20,
HIGD1A, KIF20A, BIRC5, KRT17
